Gene set: CPC009 MCF7 24H-BRD-A42737819-10.0
Species: Homo sapiens
Database: Enrichr library LINCS L1000 Chem Pert
Set type: genes differentially expressed after treatment with a drug or compound
Resource: https://clue.io/

Up-regulated or higher (92):
ABHD2, ACAA2, ADAM17, ADRA1A, AGRN, AHCYL2, AK2, AMOT, APEH, APMAP, APOA1, ATAD2, ATG4A, ATP2A3, ATP6V0A1, B3GALT2, BCAT2, BCLAF1, BHMT, CA3, CACNA1I, CAPN10, CASP10, CAV2, CCND2,
CD163, CD93, CDK6, CFLAR, CHRNA4, CLN5, COPZ1, CORO1A, CRISP1, CRLF1, CRY2, CTRB2, CTSD, CYP2A7P1, CYP2C9, DDX31, DKFZP434A062, DKFZP434C153, DNAJC22, DNMT1, DPT, DTL, DUSP22, E2F1, EEF1D,
EI24, FAM174B, FOXC2, GNAI3, GOLGB1, GPR4, HDAC6, HOXD10, HRK, IL16, IMPG1, ITGB5, KNG1, LINC00588, LONP2, NEU2, NEUROG3, NUS1P3, ODR4, PIGB, PKIG, PNP, POLR2B, PPP2R5D, PPWD1,
PRKX, PROM1, PRPF18, RAB11A, RAB2A, RECK, TCTA, TFPI, TMCC1, TNFAIP8, TRMT5, UFM1, ZNF93, ZNHIT2, ZPBP, ZRSR2, ZSCAN12

Down-regulated or lower (80):
DNAH3, ANO10, BZW1, CD33, CALU, EHD2, GABRA6, RPA1, BCL6, LIPA, REEP4, ASPN, ACTB, IFFO1, ARL1, NOX4, LSR, PAFAH1B3, CALCRL, ANKRD12, TM9SF3, GTF3A, PREPL, GRIN1, NRP1,
DHX9, TP53BP2, TIMM9, CTRL, CDV3, MYL9, NPEPL1, TG, CCL18, CD3G, ELAVL4, ZNF586, C14orf93, TMEM267, FEZ2, DUSP3, MOG, ZNF468, MTCL1, FOLH1, RAB31, GOSR2, ZNF132, ITGB4, CACTIN,
ADAM2, ITGA2, CCDC15, FAM162A, TACC2, DECR1, TRAM2, ETF1, NFIB, CES3, TNIP1, PIK3C2B, NUBP2, CLINT1, C2orf72, PPID, INF2, AMD1, CHRNA5, CA14, ANXA2P1, RASA1, EPB41L1, ATP1A1, LAGE3,
FRZB, GABBR2, GPX7, CLDN11, MNAT1
